Organism: Mus musculus
Source: KnockTF
Method: differential expression after knockdown or knockout of a transcription factor or cofactor; direction is not given

Most changed genes, in the source's order (200):
Prss34 Hba-a1 Ngp S100a9 Camp Ly6c1 Dgat2 Ear6 Hbb-b1 Ccl6 Akr1c18 Fcnb Lcn2 Hsd11b1 S100a8 Lgals3 Gstm1 Ca2 Ly6a Pglyrp1 Ccnd1 Gfi1 Slpi Prg2 Rnase12
Aqp1 Cebpe F13a1 B4galt6 Ltb4r1 Hmgn3 Anxa3 Gfi1b Trem3 Hp Ear4 Slc40a1 C3 Mgst1 Phlda2 Mcpt8 Anxa1 Gapt Cd52 Vat1 Agps Dmkn Sema4a Hvcn1 Cldn15
Abcb4 Stfa1 Sorl1 Dstn Mgst2 Gimap1 Ear2 F10 Usp18 Sla2 Epx Slc38a5 Mreg Prdx4 Arl11 Plscr1 Sort1 Lrg1 Prg3 Lbp Fcgr3 1700020L24Rik Ccno Lmna Chst13
Flot2 Dnmt3l Hdc Ltf Serpina3f Gca Scin Ms4a3 Dpp4 Hemgn Slc14a1 Arsb Gpr160 Klf1 Aatk Cd59a Acss1 Prtn3 Lgals3bp Samd14 Hsd17b1 Casz1 Fcer1a Ets1 Abhd5
Chordc1 Cda Rab27a Atg12 Thbs1 Pfkfb4 Tmem176b F2r Capn5 Tmed3 Gpc1 Mtap Dnmt3b G0s2 Tmem50b Tcn2 Alas1 Golm1 Eeig1 Dok3 S100a11 Abi3 Acot1 Tex2 Hgfac
Bambi-ps1 Arid3a Ppic Tmem38b Gmpr Plek Cd93 Spp1 Pygl Serpina3b St3gal6 Smap2 Epdr1 Rab3d Olfml2b Fkbp11 Col18a1 Gga2 Ear3 Mfge8 Alad Creld2 Lpxn Prnp Sgk1
Nras Hgf Als2 Rhou Vamp5 Papss2 Mogat2 Chpt1 App Ypel5 Cd177 Scamp4 Mpo Mta3 Slc45a3 Xbp1 Tal1 Dgkg Pdlim1 Sgpp1 Nin Mpp1 Mettl9 Sdsl Adss1
Plxnd1 Sgms2 H2-Q8 Nrp1 Ier3 Cstb Rab32 Chd7 St3gal5 B3gnt8 Atf5 Snai3 Chchd10 Mcee Mtus1 Tspan33 Treml1 Sirpa Plod3 Cd74 Gadd45a Ifngr1 Dok2 Blvrb Ctsh

Perturbed factor: Cebpa (DataSet_11_199)
